# LJP006 LNCAP 24H-AS-605240-3.33

Organism: Homo sapiens
Source: Enrichr library LINCS L1000 Chem Pert
Set type: genes differentially expressed after treatment with a drug or compound
Resource: https://clue.io/

Up-regulated or higher (54):
- MED24 (mediator complex subunit 24)
- RNASE1 (ribonuclease A family member 1, pancreatic)
- LMO4 (LIM domain only 4)
- C3 (complement C3)
- ALDH1A1 (aldehyde dehydrogenase 1 family member A1)
- NRN1 (neuritin 1)
- TNFSF10 (TNF superfamily member 10)
- CX3CR1 (C-X3-C motif chemokine receptor 1)
- TUBB2A (tubulin beta 2A class IIa)
- CASP10 (caspase 10)
- UPK1B (uroplakin 1B)
- KDM5D (lysine demethylase 5D)
- NEB (nebulin)
- IGFBP6 (insulin like growth factor binding protein 6)
- BIK (BCL2 interacting killer)
- GSAP (gamma-secretase activating protein)
- SLC6A8 (solute carrier family 6 member 8)
- CEACAM1 (CEA cell adhesion molecule 1)
- IFI16 (interferon gamma inducible protein 16)
- CHRDL1 (chordin like 1)
- NUSAP1 (nucleolar and spindle associated protein 1)
- PLBD1 (phospholipase B domain containing 1)
- AKAP12 (A-kinase anchoring protein 12)
- AGR2 (anterior gradient 2, protein disulphide isomerase family member)
- DRC9 (dynein regulatory complex subunit 9)
- EFEMP1 (EGF-like fibulin extracellular matrix protein 1)
- XCL1 (X-C motif chemokine ligand 1)
- BIN1 (bridging integrator 1)
- CLCN3 (Cl-/H+ antiporter 3)
- MSX1 (msh homeobox 1)
- SEL1L3 (SEL1L family member 3)
- MICAL3 (microtubule associated monooxygenase, calponin and LIM domain containing 3)
- COG5 (component of oligomeric golgi complex 5)
- HPGDS (hematopoietic prostaglandin D synthase)
- ZFP36L2 (ZFP36 like 2 zinc finger CCCH-type)
- NXT2 (nuclear transport factor 2 like export factor 2)
- TGFBR2 (transforming growth factor beta receptor 2)
- MYBPC1 (myosin binding protein C1)
- SERPINE2 (serpin family E member 2)
- RBM38 (RNA binding motif protein 38)
- ALOX5AP (arachidonate 5-lipoxygenase activating protein)
- EIF1AY (eukaryotic translation initiation factor 1A Y-linked)
- OPTN (optineurin)
- TNFAIP8 (TNF alpha induced protein 8)
- HSP90B1 (heat shock protein 90 beta family member 1)
- RAPGEF2 (Rap guanine nucleotide exchange factor 2)
- TCN1 (transcobalamin 1)
- NMT2 (N-myristoyltransferase 2)
- MFAP5 (microfibril associated protein 5)
- SLC1A3 (solute carrier family 1 member 3)
- EGR1 (early growth response 1)
- SIAH2 (siah E3 ubiquitin protein ligase 2)
- FEZ1 (fasciculation and elongation protein zeta 1)
- CANT1 (calcium activated nucleotidase 1)

Down-regulated or lower (70):
- ACAT2 (acetyl-CoA acetyltransferase 2)
- ADD3 (adducin 3)
- AEBP1 (AE binding protein 1)
- AOPEP (aminopeptidase O (putative))
- ATP6V0B (ATPase H+ transporting V0 subunit b)
- BGN (biglycan)
- CADM1 (cell adhesion molecule 1)
- CALML3 (calmodulin like 3)
- CD40 (CD40 molecule)
- CDH11 (cadherin 11)
- CEP15 (centrosomal protein 15)
- CHRNA3 (cholinergic receptor nicotinic alpha 3 subunit)
- CNPY3 (canopy FGF signaling regulator 3)
- COL10A1 (collagen type X alpha 1 chain)
- CXCL12 (C-X-C motif chemokine ligand 12)
- CXCR4 (C-X-C motif chemokine receptor 4)
- DDX21 (DExD-box helicase 21)
- DLC1 (DLC1 Rho GTPase activating protein)
- EMP2 (epithelial membrane protein 2)
- ENPP1 (ectonucleotide pyrophosphatase/phosphodiesterase 1)
- ESR1 (estrogen receptor 1)
- ETV1 (ETS variant transcription factor 1)
- FZD10 (frizzled class receptor 10)
- G0S2 (G0/G1 switch 2)
- GLUL (glutamate-ammonia ligase)
- GREM1 (gremlin 1, DAN family BMP antagonist)
- GSTM3 (glutathione S-transferase mu 3)
- H2AZ2 (H2A.Z variant histone 2)
- HAL (histidine ammonia-lyase)
- HNRNPA3 (heterogeneous nuclear ribonucleoprotein A3)
- HNRNPH3 (heterogeneous nuclear ribonucleoprotein H3)
- INHBA (inhibin subunit beta A)
- ISG15 (ISG15 ubiquitin like modifier)
- ITGB1BP1 (integrin subunit beta 1 binding protein 1)
- KRT15 (keratin 15)
- L1CAM (L1 cell adhesion molecule)
- MYO1B (myosin IB)
- NUP93 (nucleoporin 93)
- OSBPL8 (oxysterol binding protein like 8)
- OSBPL9 (oxysterol binding protein like 9)
- PAPSS2 (3'-phosphoadenosine 5'-phosphosulfate synthase 2)
- PBX3 (PBX homeobox 3)
- PCP4 (Purkinje cell protein 4)
- PSD3 (pleckstrin and Sec7 domain containing 3)
- PTMA (prothymosin alpha)
- RARRES2 (retinoic acid receptor responder 2)
- RGS5 (regulator of G protein signaling 5)
- RNASET2 (ribonuclease T2)
- RPL39L (ribosomal protein L39 like)
- SC5D (sterol-C5-desaturase)
- SDC2 (syndecan 2)
- SERINC5 (serine incorporator 5)
- SERPINA1 (serpin family A member 1)
- SFN (stratifin)
- SLC39A8 (solute carrier family 39 member 8)
- SLC43A3 (solute carrier family 43 member 3)
- SMC1A (structural maintenance of chromosomes 1A)
- SPINK1 (serine peptidase inhibitor Kazal type 1)
- TFDP1 (transcription factor Dp-1)
- TFRC (transferrin receptor)
- THBS1 (thrombospondin 1)
- TLR4 (toll like receptor 4)
- TMX4 (thioredoxin related transmembrane protein 4)
- TSPYL5 (TSPY like 5)
- UCP2 (uncoupling protein 2)
- UGT2B17 (UDP glucuronosyltransferase family 2 member B17)
- USP22 (ubiquitin specific peptidase 22)
- VEGFA (vascular endothelial growth factor A)
- YWHAZ (tyrosine 3-monooxygenase/tryptophan 5-monooxygenase activation protein zeta)
- ZNF331 (zinc finger protein 331)
